# azlocillin-6262

Organism: Homo sapiens
Source: Harmonizome dataset CMAP Signatures of Differentially Expressed Genes for Small Molecules
Set type: small molecule perturbation
Association: gene-small molecule associations by differential expression of gene following small molecule perturbation
Measurement: gene expression by microarray

Increased expression (99):
KRT16 STAT6 FABP3 PPIL2 PCNX1 TMEM97 OTUB2 SPPL2B BRAF DMC1 VAMP5 PTGIS SRCAP MYOZ1 SRP72 LOC730101 YIPF2 MBD2 CNNM1 YIF1B AMPD1 GNAZ TIGD6 PLSCR3 FBXO22
GLYR1 KLF6 CFLAR TRPM2 MID1 FXYD2 SLC35A2 APBB2 NSD3 CLDN17 VAX2 WWP2 MTCL2 PDCD2 PLK4 COL14A1 RANBP1 SNAPC2 SCAPER EXD3 SRRT PTGES NFX1 NIPAL2 RRBP1
CCL27 NOP14-AS1 DMP1 ATXN2L CHRNA4 STAG3 IL36G ARHGEF4 PDGFB TAT CDY1 ICAM1 PHLDB1 LGALS2 RAB3D FBXW10B RPL13 GPR21 ARVCF PTCH1 NF1 PPP2R3B SFXN3 ADAM22 ZNF93
AQP3 APOD CRYAB CALML3 PHTF2 QKI EGFR SMPD2 ASB1 MGAT3 GSTA4 ZBTB48 SPINK5 UTP25 RAB6B ANGEL2 C10orf95 DCT RBFOX1 ACRV1 LPIN2 JMJD4 EHMT1 PAX5

Decreased expression (99):
- MIS12 (MIS12 kinetochore complex component)
- POMZP3 (POM121 and ZP3 fusion)
- CWF19L1 (CWF19 like cell cycle control factor 1)
- HOOK1 (hook microtubule tethering protein 1)
- EHHADH (enoyl-CoA hydratase and 3-hydroxyacyl CoA dehydrogenase)
- SLC25A40 (solute carrier family 25 member 40)
- ANKRD28 (ankyrin repeat domain 28)
- ABTB2 (ankyrin repeat and BTB domain containing 2)
- ETAA1 (ETAA1 activator of ATR kinase)
- CAPN15 (calpain 15)
- SLC20A2 (solute carrier family 20 member 2)
- NALF2 (NALCN channel auxiliary factor 2)
- FKBP10 (FKBP prolyl isomerase 10)
- TCTA (T cell leukemia translocation altered)
- LINC00339 (long independently transcribed non-coding RNA 339)
- F3 (coagulation factor III, tissue factor)
- REPS2 (RALBP1 associated Eps domain containing 2)
- SCML2 (Scm polycomb group protein like 2)
- TIMM50 (translocase of inner mitochondrial membrane 50)
- TPST1 (tyrosylprotein sulfotransferase 1)
- SEC61A2 (SEC61 translocon subunit alpha 2)
- MACROH2A2 (macroH2A.2 histone)
- TAF1A (TATA-box binding protein associated factor, RNA polymerase I subunit A)
- FOCAD (focadhesin)
- RBL1 (RB transcriptional corepressor like 1)
- ABLIM3 (actin binding LIM protein family member 3)
- PTPN9 (protein tyrosine phosphatase non-receptor type 9)
- OXTR (oxytocin receptor)
- GADD45G (growth arrest and DNA damage inducible gamma)
- ANKS1A (ankyrin repeat and sterile alpha motif domain containing 1A)
- ARHGEF5 (Rho guanine nucleotide exchange factor 5)
- ZNF205 (zinc finger protein 205)
- ECHDC2 (enoyl-CoA hydratase domain containing 2)
- ZNF165 (zinc finger protein 165)
- DHRS2 (dehydrogenase/reductase 2)
- TSPAN14 (tetraspanin 14)
- DENND1A (DENN domain containing 1A)
- HOXC11 (homeobox C11)
- LAMA3 (laminin subunit alpha 3)
- UBE2S (ubiquitin conjugating enzyme E2 S)
- RPL23AP7 (ribosomal protein L23a pseudogene 7)
- SCML1 (Scm polycomb group protein like 1)
- FBXW12 (F-box and WD repeat domain containing 12)
- ARHGAP10 (Rho GTPase activating protein 10)
- THNSL1 (threonine synthase like 1)
- C10orf88 (chromosome 10 open reading frame 88)
- TBL1XR1 (TBL1X/Y related 1)
- PEX12 (peroxisomal biogenesis factor 12)
- CDR2L (cerebellar degeneration related protein 2 like)
- ZNF668 (zinc finger protein 668)
- VAV1 (vav guanine nucleotide exchange factor 1)
- CCDC88C (coiled-coil and HOOK domain protein 88C)
- DNMBP (dynamin binding protein)
- SCUBE2 (signal peptide, CUB domain and EGF like domain containing 2)
- FPGS (folylpolyglutamate synthase)
- KIAA0513 (KIAA0513)
- RAD54L (RAD54 like)
- NCAM2 (neural cell adhesion molecule 2)
- IMPACT (impact RWD domain protein)
- CLASRP (CLK4 associating serine/arginine rich protein)
- STK16 (serine/threonine kinase 16)
- DNAJA2 (DnaJ heat shock protein family (Hsp40) member A2)
- NFS1 (NFS1 cysteine desulfurase)
- COBL (cordon-bleu WH2 repeat protein)
- MATCAP2 (microtubule associated tyrosine carboxypeptidase 2)
- ANKRD13C-DT (ANKRD13C divergent transcript)
- NPL (N-acetylneuraminate pyruvate lyase)
- GOLGA8B (golgin A8 family member B)
- FBXO5 (F-box protein 5)
- PRR3 (proline rich 3)
- REV1 (REV1 DNA directed polymerase)
- PARD6A (par-6 family cell polarity regulator alpha)
- POLH (DNA polymerase eta)
- RCOR3 (REST corepressor 3)
- AKTIP (AKT interacting protein)
- KIAA0894
- PHACTR4 (phosphatase and actin regulator 4)
- FAM53B (family with sequence similarity 53 member B)
- EIF5A2 (eukaryotic translation initiation factor 5A2)
- HIRA (histone cell cycle regulator)
- ARRB2 (arrestin beta 2)
- FKBP5 (FKBP prolyl isomerase 5)
- TXLNA (taxilin alpha)
- ZDHHC13 (zDHHC palmitoyltransferase 13)
- KIAA0753 (KIAA0753)
- GPRASP3 (G protein-coupled receptor associated sorting protein family member 3)
- CHIC2 (cysteine rich hydrophobic domain 2)
- CNNM4 (cyclin and CBS domain divalent metal cation transport mediator 4)
- CLK2 (CDC like kinase 2)
- ZNF219 (zinc finger protein 219)
- SLC68A1 (solute carrier family 68 member 1)
- ZNHIT2 (zinc finger HIT-type containing 2)
- KMT5A (lysine methyltransferase 5A)
- SMPDL3A (sphingomyelin phosphodiesterase acid like 3A)
- PNKP (polynucleotide kinase 3'-phosphatase)
- FANCF (FA complementation group F)
- DUSP5 (dual specificity phosphatase 5)
- TGFBI (transforming growth factor beta induced)
- SHOC2 (SHOC2 leucine rich repeat scaffold protein)
